# sulfapyridine

Organism: Homo sapiens
Source: DSigDB
Evidence: expression signature from Connectivity Map microarrays

Down in HL60 cells (2):
ATP13A3 VDAC3

Up in HL60 cells (11):
- SLC2A5 (solute carrier family 2 member 5)
- IER3 (immediate early response 3)
- IL1B (interleukin 1 beta)
- FN1 (fibronectin 1)
- JUN (Jun proto-oncogene, AP-1 transcription factor subunit)
- ID2B (inhibitor of DNA binding 2B (pseudogene))
- EGR1 (early growth response 1)
- HCAR3 (hydroxycarboxylic acid receptor 3)
- ID2 (inhibitor of DNA binding 2)
- TREM1 (triggering receptor expressed on myeloid cells 1)
- SLC6A8 (solute carrier family 6 member 8)

Down in MCF7 cells (9):
- NPIPB4 (nuclear pore complex interacting protein family member B4)
- FUS (FUS DNA/RNA binding protein)
- NPIPB11 (nuclear pore complex interacting protein family member B11)
- NPIPB5 (nuclear pore complex interacting protein family member B5)
- ZNF652 (zinc finger protein 652)
- NPIPB3 (nuclear pore complex interacting protein family member B3)
- CFDP1 (chromatin remodeling protein CFDP1)
- TRMT2B (tRNA methyltransferase 2B)
- LOC613037
